BRD-K28296557_Akt inhibitor IV_HCC515_6.0_h_10.0_um
Homo sapiens, Harmonizome dataset LINCS L1000 CMAP Signatures of Differentially Expressed Genes for Small Molecules

Set type: small molecule perturbation
Association: gene-small molecule associations by differential expression of gene following small molecule perturbation
Measurement: gene expression by L1000 assay

Increased expression (55):
1060P11.3, AARS1, ANKRD10, ANXA3, ARHGEF2, ASNS, ATF4, BAG3, CCL20, CCNG2, CEBPG, CHIC2, CNOT4, COBL, DDIT3, DDIT4, DNAJB1, DNAJB9, DUSP1, DUSP14, ECD, EGR1, ELL2, FHL2, FSD1,
GADD45A, GARS1, H1-0, HERPUD1, HMOX1, HSPA13, HSPA6, HSPH1, ICAM1, IGHM, INSIG1, KRT18, MAP2K5, MTHFD2, NFIL3, OSBPL10, PDLIM5, RPS11, SERTAD2, SLC3A2, SLC7A1, SMAD3, SNAPC1, SOCS2, TLK2,
TRIB3, USP3, XBP1, YARS1, ZYX

Decreased expression (42):
HNRNPA0 RALGDS ATF5 CP CDC25A PDLIM3 SLPI MARCKSL1 COL4A2 PDGFD CAV1 ST3GAL5 GLO1 SRSF7 ADD3 CST6 TFPI2 LUC7L3 GPX3 RIDA CXCL14 HOPX SLC4A4 RGL1 COL3A1
LYPD1 MCM4 SOX4 SFN CTBP1 CCL2 ANXA4 INAVA CD99 RARRES1 TIPARP UCHL1 S100A8 POSTN COL1A2 PI3 NRN1
